Dmd Deficiency mouse GSE1026 sample 929
Mus musculus, Enrichr library Gene Perturbations from GEO

Study: GSE1026
Set type: genes differentially expressed after knockdown, knockout, mutation or overexpression of the named gene
Resource: http://www.ncbi.nlm.nih.gov/geo/

Up-regulated or higher (317):
Csnk1a1, Ifitm3, Pdha1, Gabarap, Eid1, Rbm3, Mgp, Lgals1, Txn1, Ctss, Tuba3b, Reep5, Tceal9, Tubb5, C1qtnf3, Anxa1, Myl4, Snrpe, Ddx39b, H3f3b, Postn, Rpl10, Cd63, Psmd8, Col5a2,
Ctsz, Ndufa2, Mt2, Bex1, Myh3, Cnn3, Shisa5, Apoe, Plat, Rpl22l1, Tnnt2, Abracl, Eif4a3, Ppp1r14b, Myh8, Sdhd, Mrfap1, S100a6, Maged2, Hsp90aa1, Tradd, Rps15a, Mapk6, Meg3, Atp5c1-ps,
Cox6a2, Mpeg1, Psma6, Tsc22d1, Lmna, Rpl27a-ps4, Cav3, Tmsb4x, Atp2a1, Cdk2ap1, Naca, Prmt1, Hspa5, Anxa4, Napa, Rpl7, Uqcr10, Rpl3, Tmem176a, H2-Ab1, Rps19, Hmgn1, Mt1, Rps5, Ahnak,
Ran, Dscaml1, Rpl7a, Sec61g, Psma3, Rpl8, Gm11847, Akr1b8, H2-Aa, S100a11, Cfl1, Rack1, Ywhaz, Gpx3, Ddb1, Rps10, Gpc1, Eif3g, Rpl21, Ywhah, Spp1, Ppib, Ndufs3, Arl6ip5, Mybph,
H2-Q7, Gm15772, Tubb6, Npm1, Itgb1, Lrrc59, Ccr2, Ccnd3, Elob, Zfp36l1, Arf4, Csrp2, Tubb2a, Col6a3, Tmem38b, Serp1, Lrp1, Lst1, Tmem176b, Tuba1c, Plpp1, Acta2, Uck2, Morf4l2, Pdlim3,
Ankrd1, Acaa2, Ankrd2, Ago2, Nisch, Pabpc1, Ctsa, Npc2, Jpt1, Plac8, Gm11353, Rps11, Dynll1, Pdia3, B2m, Tubb3, Polr2m, Clic4, Laptm5, C1qc, Rpl18, Septin9, Nes, Nutf2, Srsf6,
Bud31, Atp1b3, Lsm7, Gars1, Arpc2, Cyba, Ube2n, Lcp1, Cd52, S100a10, C3ar1, Emp3, Msn, Psmb6, Rpl6, Ubc, Capn6, Cox7a2, Ctsd, C1qa, Saa3, Ppia, Tuba1a, Ndufa13, Rpsa-ps10,
Ostc, Cd53, Chrng, Emp1, Cox6a1, Serpina3n, Fxyd5, Lyz2, Rnh1, Alb, Rps3a1, Psmb3, Rps26, Cacng1, Ubac1, Rpl34, Anxa5, H2-D1, Maged1, Cstb, Psap, Tmsb10, Ccl2, Ctsl, Mef2c,
Tmed3, Cd14, Chd4, Mmp12, Ftl1-ps2, Amot, Eno1b, Ckb, Lgals3, Pgam1, Csrp3, Hspd1, Erh, Dap, Rps27a, Rps7, Atp5f1a, Rpl13a, Sec61a1, Tmem37, Rps16-ps2, Atp5mk, Actr3, Tuba1b, Ptma,
Ctsb, Rnaset2a, Acot9, Hsp90b1, Actg1, Psmc6, Hspb8, Anp32b, Pld3, Akr1a1, Hbb-b1, Igkv4-91, Mthfs, H2ac6, Akt1, Igf2, Cdkn1c, Selenof, Lgmn, Calm1, Eef1a2, Clic1, Basp1, Gnb2, Btf3,
Atp6v0e, Peg3, Flot1, Hk1, Tspo, Col8a1, Rpl28, C4a, Rpl10a, Cd24a, Hspa8, Dlk1, Sypl1, Tnc, Serpinh1, S100a4, LOC674800, Cd164, Myod1, Psat1, Lgals3bp, Timp1, H2-Eb1, Rrbp1, Myog,
Gatm, Ctsh, Tmed2, C1qb, Ccl9, Rrad, Tagln2, Mest, Psma4, Atp6v0b, Arhgdia, Pcna, Phlda3, Anxa2, Atp6v1g1, Manf, Lum, Gnai3, Sypl2, Top1, Cdkn1a, Hif1a, Esd, Chrna1, Cdc42,
Serpinb6a, Nucleolin, Thbs1, Id2, Lsp1, Plp2, Ilk, Tyrobp, Bgn, Map1lc3a, Atp5if1, Sec11a, Macf1, Cox7b, Cd74, Atp6v0c, Stbd1

Down-regulated or lower (283):
Abcc9, Acadm, Acot13, Acss1, Acta1, Actb, Acyp2, Adipoq, Adk, Adss1, Agl, Aifm1, Ak1, Alad, Alas1, Alas2, Aldh1a1, Ank, Apba3, Aqp1, Art1, Art3, Atp1a2, Atp5f1e, Atp5mj,
Atp5pf, Atp6v0e2, BC004004, Bckdhb, Bckdk, Bnip3, Bzw2, Ca3, Cavin2, Ccl21a, Ccng1, Cd59a, Cdh5, Cdk16, Cebpb, Cebpd, Cfd, Chchd3, Chpt1, Cisd1, Ckm, Ckmt2, Clip1, Cmbl, Col1a1,
Col4a1, Col4a2, Coq7, Coq9, Cox17, Cox5b, Cox6c, Cox7a1, Cox8b, Cpe, Cpne3, Cpt2, Crat, Cs, Csde1, Csnk1g2, Cst3, Cyc1, Ddit4, Dmpk, Dock9, Dusp1, Dvl1, Dynlt1a, Ece1,
Ech1, Echs1, Eci1, Eef1a1, Egln1, Eif1, Eif4a2, Eif4ebp2, Eln, Eno3, Entpd4, Epn1, Erdr1x, Etfa, Etfb, Etfdh, Ethe1, Fasn, Fdx1, Fh1, Fmc1, Fmod, Fxyd1, Gadd45g, Gatd3a,
Ginm1, Gja1, Gng5, Golga4, Gpam, Gpi1, Grcc10, Gsn, Gstk1, Gstm1, Gys1, H19, Hadhb, Hbb-b2, Hdgf, Hdlbp, Higd2a, Hk2, Htra1, Idh2, Idh3a, Idh3g, Igfbp6, Igkc, Inppl1,
Isca2, Itpkb, Ivd, Kdg4, Laptm4a, Ldb3, Ldha, Lpin1, Ltbp4, Ly6a, Ly6c1, Maf1, Map1lc3b, Mapkapk2, Mcee, Med27, Mfn1, Micos10, Mlf1, Mlycd, Mrpl23, Mrpl30, Mrpl51, Mtch2, Myh1,
Myh14, Myh4, Myh7, Myl1, Myl2, Myl3, Ndrg2, Ndufa3, Ndufa6, Ndufa8, Ndufb11, Ndufb8, Ndufb9, Ndufs1, Ndufs2, Ndufs5, Ndufs6, Ndufv3, Nfix, Nnt, Nomo1, Nr1d1, Nr1d2, Nr4a1, Nrep,
Oaz2, Ogdh, Oxct1, Park7, Pdcd5, Pde4dip, Pdhb, Pdk4, Pdlim1, Pgm2, Phkg1, Phtf2, Phyh, Pkia, Pla2g12a, Plac9, Plbd1, Plec, Plekhb2, Plin4, Pnpla2, Ppm1a, Pptc7, Prdx3, Prnp,
Ptov1, Ptp4a3, Pxmp2, Rabac1, Rac1, Ramp1, Rarres2, Rbm38, Retreg1, Rgs5, Rhob, Rmnd5a, Rnf10, Rnf167, Rpl13, Rpl23a, Rpl37a, Rpl41, Rplp0, Rplp1, Rps18-ps6, Rps2, Rps23, Rps24, Rps3,
Rps6, Rps6ka2, Rtn2, Sar1b, Saraf, Scd1, Scn1b, Sdha, Sdhb, Sdhc, Sgk1, Sh3bgr, Slc25a11, Slc25a20, Slc25a25, Slc27a1, Slc2a4, Smdt1, Snrk, Sparcl1, Spop, Srpra, Sspn, Sucla2, Suclg1,
Svil, Tango2, Tcea3, Me1, Thrsp, Timm23, Timp3, Tle5, Tmem119, Tnni1, Tnni2, Tnnt1, Tnnt3, Tpt1, Trp53inp2, Trpc4ap, Tspan7, Twf2, Txnip, Ube2b, Upk3b, Uqcc1, Uqcrb, Uqcrc1, Uqcrc2,
Uqcrh, Usp2, Vamp5, Vegfa, Ybx1, Ybx3, Ypel3, Zfp94
